# Digoxin-11 mg/kg in Corn Oil-Rat-Heart-3d

Organism: Rattus norvegicus
Source: Enrichr library DrugMatrix
Set type: genes differentially expressed in rat or human cells and tissues after a compound
Resource: https://ntp.niehs.nih.gov/drugmatrix/

Up-regulated or higher (323):
Rpl10, Uxt, Hp, Ptpn11, Rps19, Tcea3, Ibsp, Etfb, Arf5, Hadh, C20h6orf136, Isg20l1, Tmem126a, Ccnd2, Apoc1, Arf4, Srsf5, Mgp, Lcp1, Tnni3, Adora3, Inhbe, Esd, Pacc1, Pklr,
Klf9, Aph1a, Sdhb, Csrp1, Eln, Serping1, Xirp1, Fblim1, Fzd5, Fgl2, Sert1, Tacr1, Mmp2, Fam162a, Arrdc2, Rhoc, Mrpl10, Wbp2, Atp6v0b, Dnpep, Ccn2, Rexo2, Ucp1, Tpm4, Rnf130,
Sar1b, Son, Lrg1, Timp4, S100a4, Tcf7, Nudt3, Bcap31, Rnf114, Armcx3, Hspb8, Hipk1, Pccb, Egln3, Cd63, Hspa4, Igfbp6, Zfp36, Asic3, Irf9, Smap2, Rnf10, Cryab, Ndufs6, Ppp4r3a,
Rrad, Idh3g, Atp5f1d, Fam111a, Serf2, S100a1, Atp5mc2, Tceal8, Micos10, Plat, Abra, Hspb7, Fam107a, Ctla2a, Oas1k, Tubb4b, Cox7b, Acsl1, Pcmtd2, Ugdh, Ttc1, Swi5, Mfap5, Mrps28, Lmcd1,
Eef1b2, Gadd45a, Ndfip1, Bag3, Kdelr1, Tnnt2, Oxa1l, Hprt1, Mrps35, Mrpl16, Scoc, Prph, Sln, Pdia3, Nop53, Prdx2, Resf1, Septin1, Acaa2, Tspan3, Papss1, Cpt2, Tppp3, Kmt2b, Tbca,
Cmbl, Csrp3, Dram2, Perp, Ak3, Cox19, Fhl2, Gpx3, Akr1a1, Depp1, Rab5if, Glod5, Pi16, Vps51, Srrm2, Ghdc, Cfl1, Dcxr, Tpt1, Lyve1, Habp4, Acta1, Ndufb5, Acadl, Echs1,
Myh11, Kank1, Ppp2ca, Selenof, Nipsnap1, Maf1, Napa, Mrpl41, Faap24, Mrps14, Ubl4a, Emc6, Zfp638, Mbd3, Tyrobp, Tcp11l2, Cpt1b, Spsb1, Hipk2, Palm2akap2, Ikzf5, Raly, Cebpd, Eif4a1, Adamts9,
Eif4ebp1, Atf3, Nlgn2, Tnni3k, Ucp2, Atp5mc3, Pmvk, Ran, Tpm2, Pdk4, Glycam1, Gfpt2, Hmga2, Dapk1, RGD1563521, Fabp4, Tmem252, Araf, Rps15, Enc1, Anxa1, Mrpl3, Gpihbp1, Cox6a2, Pkig,
Copa, Cnn1, Inha, Tnfrsf12a, Babam2, Sccpdh, Chst10, Tsc22d1, Lynx1, Ccn3, Ccl2, Sms, Stx7, Sertad1, Scn4a, Plac8, Stat3, Psmc4, RT1-DMb, Ddx24, Ifit3, Snx3, RT1-Da, Kcnt1, Cyp4b1,
Efnb3, Lmod2, Gspt1, Pan3, Inpp5a, Rela, Tmem38a, Brd2, Sorbs1, Psma1, Hopx, Pdlim3, Anxa5, Lamtor2, Tpm1, Baat, Flna, Dot1l, Aldh6a1, Rps10, Slpi, Ifngr1, Pdk1, Dgat2, Ckm,
Sars1, Tmod1, Ciao2b, Alb, Spink8, Ddc, Penk, Gdi2, Hmox1, Kcna2, Pts, Cdkn1a, Tns1, Trim63, Banf1, Capn15, Cd3d, Rps20, Zfand6, Glul, Eml2, Manf, Mgat3, Bach1, Lck,
Pabir1, Trib1, Smad5, Rack1, Glcci1, Rpl10a, Ivns1abp, Khk, C1qb, Rock2, Hrg, Ndufs2, Rpl12, Med1, Rad23b, Pdlim1, Pnpla2, Apoe, Rai14, Tagln, Qki, Rpl29, Per1, Cxcl1, Dusp2,
Clu, Arl6ip5, Pcbp1, Decr1, Ubl3, Pecr, Arhgdib, Fhl1, Bsg, Irf7, Use1, Hacd1, Cox7a2l, Il2rg, Ppp1r12c, Rarres2, Sypl1, Igfbp3, RGD1561181, Alpk3, Lias, Lage3, C1qc

Down-regulated or lower (277):
Csde1, Hadhb, Ndufa10l1, Mrfap1, LOC690109, Id3, Plcg1, Trim35, Nek7, Coq7, Guk1, Timm17a, Sparcl1, Ola1, Bpnt1, Acadvl, Zbtb7a, Rpl32, Hnrnpm, Ccng1, Crat, Cox17, Arhgap21, Dync1i2, Coa5,
Lamtor3, Optn, Tmem14c, Atp5f1a, Alas2, Tmod3, Ccdc141, Atp5po, Cep85, Npm1, Mavs, Pdrg1, Ip6k1, RGD1565889, Mlip, Tmem65, Gbe1, Rps11, Cox5a, Sparc, Ttn, Pgam1, Rps6, Stmn1, Irf2bpl,
Wsb2, Pcca, Cisd3, Jade1, Itgb1bp2, Clic5, Uqcrh, Bag6, Polr2f, Adprhl1, Lrpprc, Dync1li2, Hspe1, Rcan2, Ugp2, Ppp1r18, Churc1, Pitpnb, Wdr13, Immt, Xpo7, Fbxw5, Plxnd1, Nrep, Klf4,
Rnpep, Slain2, Poglut3, Atp5pb, Ubqln1, Tcp1, Cxcl12, Alas1, Mrpl18, Hdac5, Dcn, Btf3, Aifm1, Clpx, Ranbp9, Phospho1, Scn7a, Ybx1, Dst, Calm3, Bcas2, Plpp3, Mfn1, Cdv3l1, Kansl2,
Sgcb, Junb, Rpl6, Tfam, Ostf1, Tle5, Tmem11, Otud4, Klc1, Aldh3a2, Man1c1, Kcnk3, Pmpca, LOC120102456, Txn1, Ldhal1, Ahdc1, Tmem50b, Babam1, Nnt, Iars1, Jup, Rxrg, Slc16a1, Trap1,
Msl2, G0s2, Mrpl17, Actn2, LOC685548, Abcc1, Bckdhb, Egln1, Nexn, Lman1, Dyrk2, Bzw2, Cdc42, Ndufa3, Atp5mf, Ivd, Mfn2, Dnajc15, Dlc1, Tmem50a, Cxxc5, Phldb1, Dusp3, Arhgap18, Fth1,
Col6a3, Sumo3, Ube2b, Rpl39, Tsc22d4, Mims1, Myl3, Rab11fip5, Rps8, Cacna2d1, Ehd1, Doc2g, Cops9, Chordc1, Memo1, Pdp1, Nfe2l2, Macrod1, Agl, Suclg1, Sptbn1, Uqcrc2, Mpc1, Cpd, Vim,
Psmd2, Slco2b1, Hhatl, Retreg1, Mmp15, Cox8b, Hnrnpk, Psmb3, Rbpms2, Usp28, Ndufb7, Slc25a3, Coq9, Ccdc47, Lamp1, Trim72, Ldha, Coq3, Pgk1, Ptcd3, Brox, Mrps5, Ndufa5, Fos, Zfx,
Rhobtb2, Cpne3, Slc25a4, Cd1d1, Ntmt1, Rab11a, Itga7, Mrps16, Txnip, Vdac3, Casq2, Smpd1, Cavin1, Secisbp2l, Psmd4, Ciapin1, Col6a1, Gnb1, Trak1, Ankrd10, Nap1l4, Mrps31, Nid2, Cycs, Sox18,
Sub1, Selenow, Acadm, Gja1, Fh, Arid2, Dars1, Ldb3, Ppfibp1, Cx3cl1, Zfp36l1, Atp1b1, Pnp, Snn, Rangrf, Cisd1, Tmpo, Sdhd, Wdr1, Cdc50a, Ywhah, Lrpap1, Ppp3ca, Miga2, Ppa1,
Rab6a, Nudt7, Scp2, Snw1, Snx33, Map3k12, Myadm, Mrps7, Apoo, Anp32e, Hspa8, Gpc1, Rpl23, Cfap20, Ddi2, Dus1l, G3bp2, Slc38a2, Furin, Ndufb8, Apln, Tjp1, Sh3bgr, Htra3, Vdac2,
Mrpl45, Atp2b1
